Set: Wgbs Mouse Livers Hep3B GSE146797 1
Species: Mus musculus
Database: Enrichr library RNAseq Automatic GEO Signatures Human
Study: GSE146797
Set type: genes differentially expressed between conditions of a GEO RNA-seq study

Up-regulated or higher (249):
A4galt, Ablim3, Acsl1, Acsl5, Adamts1, Adm, Akr1c6, Alpk1, Ang, Ankrd33b, Ano9, Apol6, Arfgap3, Arhgef10l, Arhgef38, Arrdc3, Atp10d, Atp11a, B2m, B4galnt4, B4galt1, Best1, Bhlhe40, Birc3, C10ORF10,
C1ra, C1rl, C1s1, C2, C2cd4a, C3, C4a, C4b, C4bp, C4bp-ps1, C8b, C8ORF4, C9ORF16, Ccl20, Ccpg1, Cd47, Cd59a, Cd68, Cdc42se2, Cdk18, Cebpd, Cfb, Cfh, CFHR5, Cfi,
Cfl2, Cgnl1, Ckap4, Cldn12, Clgn, Cntnap1, Col9a2, Cp, Cped1, Csf1, CTB-50L17.14, Cthrc1, Ctsc, Ctsd, Ctss, Cxcl1, Cxcl10, Cxcl2, Cxcl3, Cxcl5, Crp, Dnah5, Dse, Dtx3l, Duox2,
Duoxa2, Efna1, Ehf, Lbp, Elf3, Erap1, Ero1a, Errfi1, Ext1, F11, Fabp1, Fam43a, Fdcsp, Fer1l4, Fga, Fgb, Fgg, Fhdc1, Fndc3b, Fosl2, Foxq1, Frmd4a, Fstl1, Fth1, Gadd45g,
Galc, Gc, Gbp2, Gk, Gm2a, Golph3, Gpr37, Gprc5b, Gpx2, Grk3, Gsdme, H6pd, Hc, Hcar2, HCAR3, Hif1a, Hilpda, Hmox1, Cpd, Hp, Icam1, IFI6, Ifitm2, Ifitm3, Ifnar1,
Igfbp1, Igfbp3, Ikbke, Il1r1, Il1rn, IL32, Il4ra, Il6st, Insr, Itga1, Itih4, Junb, Kcnt2, Kifc3, Kynu, Lcn2, Limk2, Litaf, Lox, Lpar3, Lrg1, Lyz1, Maff, MARC2, Mchr1,
Mgam, Mvp, Myo1b, Nampt, Nceh1, Ncoa7, Neurl3, Nfkb2, Nfkbia, Nfkbiz, Nrxn3, Nucb2, Or12d2, OR2I1P, Orm1, Orm2, Osmr, P4hb, Pag1, Papss2, Parm1, Parp14, Phf21a, Pik3ap1, Pim2,
Pisd, Pla1a, Plin5, Plod2, Plpp3, Plscr1, Pou2f2, Prg4, Prom1, Qsox1, Rab27a, Rac2, Ralgapa2, Rap1gap2, Rapgef1, Rarres1, Rflna, Rnase4, Rnd1, RP11-295K3.1, RP11-903H12.5, Runx1, Sat1, Selenom, Serinc5,
SERPINA3, Serpina7, Serpine1, Serping1, Sestd1, Sgk1, Slc16a3, Slc2a6, Slc34a2, Slc4a7, Slc6a11, Slc6a14, Slfn5, Socs1, Socs3, Sod2, Sos1, Sox9, Sphk1, Spon2, Sqor, Ssh1, Stat3, Steap1, STK17A,
Stom, Sts, Tacc1, Tapbp, Tbc1d2b, Tfpi, Tmem87b, Tnfaip2, Tnfaip3, Tnfrsf11a, Tnfsf14, Tnip1, Tpcn1, Trio, Ubd, Ube2l6, Unc5cl, Vnn1, VNN2, Vnn3, Wipi1, Zc3h12a, Zc3h3, Zcchc2

Down-regulated or lower (249):
Dusp9 Slc38a3 Dbn1 Mex3a Ntn4 Podxl2 Cobl Phyh Kif2c Isx Slc30a1 Angptl3 Aldh3a2 Galnt1 Dpp4 Trim26 Ncapd2 Lin28b Ccdc85c Amt Tor3a Afp Tpx2 Ncs1 Rasl10b
Birc5 Kpna2 Dusp6 Trnp1 Pik3r2 Vsnl1 Maob Apeh Aurkb Tysnd1 Hsd11b2 Aldh1b1 Pgam2 Alb Bcam Ccnb1 Lypd1 Vav3 Idh2 Rbp1 Sult2a1 H2ax Cdh6 Eno3 Skp2
UGT2B4 Incenp Serpinf2 Foxj1 Greb1 Tmem86b Thbs4 Sp8 Slc25a10 Prc1 Agmat Pik3c2b Neu4 RP11-404G16.2 Mras Elovl2 Lmnb1 Krt19 Pcolce2 Igdcc3 Slc1a3 Amdhd1 Maf Tab3 Ttr
Glul Acaa2 Igf2 C2ORF72 Tmprss6 Cps1 GOLGA2P5 Jaml ADH6 Tnfrsf19 Tbc1d4 Acly Bcl2l1 Rnf128 Sapcd2 Pard3b Prkab2 Bin1 Ugt2a3 Nkd1 Lingo1 Adh5 Slc6a19 Scara3 Irak1
Paqr9 Zfp618 Col5a2 Elf5 Nynrin Sphk2 Slc29a4 Tubb4b Nhsl1 Epha1 Vil1 Peg10 Slco2b1 Smlr1 Eif3c Mybl2 Kif20a Aldh1a1 Sptlc3 Cks1b Zpld1 Get3 Zwint Pdzk1 Cerk
S100a14 Uhrf1 Tnfaip8l1 Ltb Tln2 Pecr C2ORF54 Sptbn2 Hspg2 Pbx1 Phyhipl Pklr Slc47a1 Spock2 Dact2 Kifc1 Pah Fscn1 Tuba1b Hs6st1 Kif18b Sall2 Kif22 Col26a1 Dnmt3b
Ephx2 H2ac6 Foxm1 Reep6 Asf1b Pik3r3 Nadk2 Aurka Nudt4 Hmga1 Ddah1 Nudc Camk2d Fasn Tubb4a Ckb Cks2 Acaa1a Cat Kcnj8 Dkk1 Hmgcs1 Ncaph Myo7a Serpind1
Rassf9 Frem2 Espl1 Lsamp Hyal2 Ppp1r3b Acy1 Sorbs1 Fras1 Hsdl2 Krt23 Crlf1 Dyrk1b Maoa Abcd3 Scd1 Wscd1 Dynll1 Ccnd1 Nme1 Prag1 Nts Abhd2 Amotl2 Ahsg
Ube2c Spag5 Ccnb1ip1 Agtr1a Sh3bp4 Apoa1 C1ORF64 Gldc Olfm2 Tbx2 Plk1 Hjv Prr15l Znrf3 Unc93a Serpini1 Nat8 Sik1 Psrc1 Gcsh Pdgfa Cdc20 KIAA0101 Bgn Lmo7
Glud1 Mmp11 Pebp1 FBN3 RPL37P15 Slc5a9 Slc38a4 Wls Selenbp1 Mycn Nrep Tacc3 Hpd Macroh2a2 Hmgcr Thsd7a Asb9 Odc1 Hmga2 Ung Zbtb16 Ccdc88c Sesn3 Jag1
